# Eplerenone_NCI-H1573

Organism: Homo sapiens
Source: Harmonizome dataset Tahoe Therapeutics Tahoe 100M Perturbation Atlas
Set type: drug perturbation
Association: gene-drug perturbation associations by differential expression of gene following drug perturbation
Measurement: gene expression by RNA-seq

Eplerenone perturbation in NCI-H1573 cell line (Tahoe Therapeutics)

Increased expression (100):
- TXNRD1 (thioredoxin reductase 1)
- EGFR (epidermal growth factor receptor)
- ERO1A (endoplasmic reticulum oxidoreductase 1 alpha)
- CES1 (carboxylesterase 1)
- NAMPT (nicotinamide phosphoribosyltransferase)
- TBC1D22A (TBC1 domain family member 22A)
- PLEC (plectin)
- MYH9 (myosin heavy chain 9)
- MKI67 (marker of proliferation Ki-67)
- SMAD3 (SMAD family member 3)
- GCLC (glutamate-cysteine ligase catalytic subunit)
- CAMTA1 (calmodulin binding transcription activator 1)
- PABPC1 (poly(A) binding protein cytoplasmic 1)
- RUNX1 (RUNX family transcription factor 1)
- PPFIA1 (PPFI scaffold protein A1)
- FTH1 (ferritin heavy chain 1)
- DDX17 (DEAD-box helicase 17)
- NGLY1 (N-glycanase 1)
- CYP24A1 (cytochrome P450 family 24 subfamily A member 1)
- PTPN12 (protein tyrosine phosphatase non-receptor type 12)
- DOCK5 (dedicator of cytokinesis 5)
- KDM2A (lysine demethylase 2A)
- SRRM2 (serine/arginine repetitive matrix 2)
- BRWD1 (bromodomain and WD repeat domain containing 1)
- OSMR (oncostatin M receptor)
- GRAMD1B (GRAM domain containing 1B)
- LANCL2 (LanC like glutathione S-transferase 2)
- EEF2 (eukaryotic translation elongation factor 2)
- LAMA4 (laminin subunit alpha 4)
- CSNK1A1 (casein kinase 1 alpha 1)
- AGO2 (argonaute RISC catalytic component 2)
- RICTOR (RPTOR independent companion of MTOR complex 2)
- TMEM165 (transmembrane protein 165)
- ARRDC3 (arrestin domain containing 3)
- SEMA4B (semaphorin 4B)
- SMG1 (SMG1 nonsense mediated mRNA decay associated PI3K related kinase)
- FAM13A (family with sequence similarity 13 member A)
- SLTM (SAFB like transcription modulator)
- HNRNPU (heterogeneous nuclear ribonucleoprotein U)
- FHIP1A (FHF complex subunit HOOK interacting protein 1A)
- DYNC1H1 (dynein cytoplasmic 1 heavy chain 1)
- EP300 (EP300 lysine acetyltransferase)
- BRWD3 (bromodomain and WD repeat domain containing 3)
- OGA (O-GlcNAcase)
- ZC3H11A (zinc finger CCCH-type containing 11A)
- UBR5 (ubiquitin protein ligase E3 component n-recognin 5)
- SPAG9 (sperm associated antigen 9)
- CEMIP (cell migration inducing hyaluronidase 1)
- PPP6R3 (protein phosphatase 6 regulatory subunit 3)
- TOP1 (DNA topoisomerase I)
- KANSL1 (KAT8 regulatory NSL complex subunit 1)
- ANKRD11 (ankyrin repeat domain 11)
- PHLDA1 (pleckstrin homology like domain family A member 1)
- LRP1B (LDL receptor related protein 1B)
- USP34 (ubiquitin specific peptidase 34)
- TSC22D2 (TSC22 domain family member 2)
- VOPP1 (VOPP1 WW domain binding protein)
- NDE1 (nudE neurodevelopment protein 1)
- KLC1 (kinesin light chain 1)
- YEATS2 (YEATS domain containing 2)
- RBM39 (RNA binding motif protein 39)
- UVRAG (UV radiation resistance associated)
- HOOK2 (hook microtubule tethering protein 2)
- RBPJ (recombination signal binding protein for immunoglobulin kappa J region)
- OGT (O-linked N-acetylglucosamine (GlcNAc) transferase)
- ZNF292 (zinc finger protein 292)
- ANO6 (anoctamin 6)
- PRRC2C (proline rich coiled-coil 2C)
- STRN3 (striatin 3)
- ADAM17 (ADAM metallopeptidase domain 17)
- UBA6 (ubiquitin like modifier activating enzyme 6)
- PUM2 (pumilio RNA binding family member 2)
- GSK3B (glycogen synthase kinase 3 beta)
- SLC6A6 (solute carrier family 6 member 6)
- MGST1 (microsomal glutathione S-transferase 1)
- H1-0 (H1.0 linker histone)
- ATP13A3 (ATPase 13A3)
- TNRC6A (trinucleotide repeat containing adaptor 6A)
- JMJD1C (jumonji domain containing 1C)
- NR3C1 (nuclear receptor subfamily 3 group C member 1)
- KMT2E (lysine methyltransferase 2E (inactive))
- ASH1L (ASH1 like histone lysine methyltransferase)
- MARF1 (meiosis regulator and mRNA stability factor 1)
- RAB10 (RAB10, member RAS oncogene family)
- CUL4A (cullin 4A)
- KTN1 (kinectin 1)
- HELZ (helicase with zinc finger)
- IGFBP3 (insulin like growth factor binding protein 3)
- MGAT5 (alpha-1,6-mannosylglycoprotein 6-beta-N-acetylglucosaminyltransferase)
- YWHAZ (tyrosine 3-monooxygenase/tryptophan 5-monooxygenase activation protein zeta)
- DNAJC3 (DnaJ heat shock protein family (Hsp40) member C3)
- MED13 (mediator complex subunit 13)
- HDLBP (high density lipoprotein binding protein)
- DDX6 (DEAD-box helicase 6)
- BIRC6 (baculoviral IAP repeat containing 6)
- PPP1R15B (protein phosphatase 1 regulatory subunit 15B)
- ZFC3H1 (zinc finger C3H1-type containing)
- WDR45B (WD repeat domain 45B)
- RBM26 (RNA binding motif protein 26)
- MYO1B (myosin IB)

Decreased expression (100):
GAPDH TMSB10 TPT1 S100A10 EGR1 CEACAM5 RPL35A MT2A ACTG1 INTS6 CST3 PTMA CD55 FTL RPS3 CXCL8 SEC61G IFI6 RPS25 CEACAM6 RPS24 RPLP1 CAV1 ARIH1 RPL34
AREG LMO7 RPL37A RPL31 HSP90AA1 ZSWIM6 RPS27A RPS8 MYL12A S100P RPS12 S100A6 KRT7 PHLDB2 ATP1B1 CALM1 RPL11 S100A9 RPL12 HOMER1 RPS23 YWHAB S100A11 RPL19 MYO1E
NSUN6 RPS6 GNAS RPL9 RPS17 RPLP2 KRT19 IER3 LDHA KRT18 RPS29 ASPH RPL8 HLA-B RPS27 ENO1 PDLIM5 RPL30 RPL23 NDRG1 RPS19 RPLP0 PSMA7 ATP1B3 COXFA4L3
CCND1 AGR2 LOC112694756 RPS16 HMGA1 RPL36 VCL SLC9A1 RPS14 RPS21 CATSPERB RPL37 NABP1 MT1X GNB1 CAV2 UQCRB RPL5 SLC12A2 RPL36A SERF2 PTPRM RPS13 RPS10 CIB1
